Organism: Homo sapiens
Source: Enrichr library LINCS L1000 Chem Pert
Set type: genes differentially expressed after treatment with a drug or compound
Resource: https://clue.io/

Up-regulated or higher (159):
EAF2, HUNK, ATP6V0E1, OLFML2B, OPRM1, FBXO24, APEH, HTR3A, ENTPD4, PTGES, IQGAP1, ADGRE5, HCG4B, IREB2, ERLIN1, CAPG, ESR1, ATXN2L, ARID4B, CLCNKB, SDC1, IFT22, RAB14, ZXDB, STK39,
KIRREL1, LMO4, PTPRO, GNL3L, KAZN, PBX1, NOSIP, LIMCH1, CRIPT, ADAM17, CD40, KCNJ12, ATXN10, TMT1A, BHLHE40, NCR3, CA6, GLUL, ETV2, IGHA1, NUP214, H2BC8, SLC26A1, DTX2, HTR5A,
PNP, PROS1, LOC440434, APOA1, OGFOD1, PDS5A, NBR1, ITGA6, L1CAM, ADA, PLCB3, MT1G, ALDOA, ITGA5, MEIS3P1, TM9SF2, CREB3L1, TGFBR2, TCP10L, KAT8, ZWILCH, OTOF, KBTBD2, EDEM3, INF2,
CNOT6, PMEPA1, NPR1, ELP4, BET1, NCK1, APOE, IL16, GULP1, RASGRP2, OR10J1, HEMK1, NOX4, TMEM230, CA5BP1, CYP1A2, MAP2K2, GABRB3, HDGFL3, CRK, AK2, ZNF287, CALM1, BUB1, PTN,
INE1, HUS1, CAPZA2, IFT122, CA3, ARPC2, ZXDC, DYRK1B, ADH5, ARHGAP22, DDX31, HMGXB4, NUP133, CRYZ, CLEC1B, HACL2, CDKN2A, IL6ST, PPP2R5D, CLN5, DCAF11, GRIK5, APMAP, CCKAR, PLPBP,
GOLGA2, ACSF2, ABCE1, ADRA1A, KCNA3, OAT, MTMR7, PTK2B, CFLAR, SLC35B1, ARHGEF10, EFNB2, IRF1, CACNA1I, ADAP1, PLCE1, IL21R, GINS2, ENDOU, CAV2, TMEM59L, ARHGAP19, ATG9A, ALDH9A1, PSMB10,
ITGBL1, LOC440792, STAT3, ZWINT, HNRNPH2, ZC3H7B, FRS2, EXOG, LAMB4

Down-regulated or lower (142):
- GNAS (GNAS complex locus)
- ASRGL1 (asparaginase and isoaspartyl peptidase 1)
- HNRNPU (heterogeneous nuclear ribonucleoprotein U)
- BCL10 (BCL10 immune signaling adaptor)
- FLAD1 (flavin adenine dinucleotide synthetase 1)
- CDK7 (cyclin dependent kinase 7)
- CAPRIN2 (caprin family member 2)
- ACRV1 (acrosomal vesicle protein 1)
- CETN3 (centrin 3)
- FAM117A (family with sequence similarity 117 member A)
- BAD (BCL2 associated agonist of cell death)
- ASB1 (ankyrin repeat and SOCS box containing 1)
- CRYBB1 (crystallin beta B1)
- ACTC1 (actin alpha cardiac muscle 1)
- ACTG1 (actin gamma 1)
- ST3GAL5 (ST3 beta-galactoside alpha-2,3-sialyltransferase 5)
- ACTR5 (actin related protein 5)
- OXCT1 (3-oxoacid CoA-transferase 1)
- ANXA5 (annexin A5)
- MAPK13 (mitogen-activated protein kinase 13)
- CD84 (CD84 molecule)
- CHMP6 (charged multivesicular body protein 6)
- TIMM17B (translocase of inner mitochondrial membrane 17B)
- BCKDK (branched chain keto acid dehydrogenase kinase)
- RAB3A (RAB3A, member RAS oncogene family)
- LAGE3 (L antigen family member 3)
- CDHR1 (cadherin related family member 1)
- GPATCH3 (G-patch domain containing 3)
- JMJD6 (jumonji domain containing 6, arginine demethylase and lysine hydroxylase)
- AP3S2 (adaptor related protein complex 3 subunit sigma 2)
- SATB1 (SATB homeobox 1)
- KPLCE (KPRP N-terminal and LCE C-terminal like protein)
- CDH2 (cadherin 2)
- BDH1 (3-hydroxybutyrate dehydrogenase 1)
- DDOST (dolichyl-diphosphooligosaccharide--protein glycosyltransferase non-catalytic subunit)
- SLC1A4 (solute carrier family 1 member 4)
- MSH6 (mutS homolog 6)
- DNAJC4 (DnaJ heat shock protein family (Hsp40) member C4)
- PSME2 (proteasome activator subunit 2)
- ATP2A3 (ATPase sarcoplasmic/endoplasmic reticulum Ca2+ transporting 3)
- CPA4 (carboxypeptidase A4)
- AASDHPPT (aminoadipate-semialdehyde dehydrogenase-phosphopantetheinyl transferase)
- RAI14 (retinoic acid induced 14)
- C2CD2 (C2 calcium dependent domain containing 2)
- H2AZ2 (H2A.Z variant histone 2)
- ACTB (actin beta)
- GPRC5B (G protein-coupled receptor class C group 5 member B)
- ADAM5 (ADAM metallopeptidase domain 5 (pseudogene))
- GAR1 (GAR1 ribonucleoprotein)
- DNAJB12 (DnaJ heat shock protein family (Hsp40) member B12)
- GFI1B (growth factor independent 1B transcriptional repressor)
- EFCAB14 (EF-hand calcium binding domain 14)
- CDKL5 (cyclin dependent kinase like 5)
- ARF1 (ARF GTPase 1)
- FEZ2 (fasciculation and elongation protein zeta 2)
- GAD2 (glutamate decarboxylase 2)
- CES3 (carboxylesterase 3)
- ASTN1 (astrotactin 1)
- DNASE2 (deoxyribonuclease 2, lysosomal)
- ABCD1 (ATP binding cassette subfamily D member 1)
- PGRMC1 (progesterone receptor membrane component 1)
- GIPC1 (GIPC PDZ domain containing family member 1)
- GBP1 (guanylate binding protein 1)
- WDR83OS (WD repeat domain 83 opposite strand)
- SYNE2 (spectrin repeat containing nuclear envelope protein 2)
- FRAT1 (FRAT regulator of Wnt signaling pathway 1)
- CD33 (CD33 molecule)
- ZNF862 (zinc finger protein 862)
- FGFR2 (fibroblast growth factor receptor 2)
- RPL39L (ribosomal protein L39 like)
- GM2A (ganglioside GM2 activator)
- SINHCAF (SIN3-HDAC complex associated factor)
- CRISP3 (cysteine rich secretory protein 3)
- FASTKD2 (FASTK mitochondrial RNA regulator 2)
- CCR4 (C-C motif chemokine receptor 4)
- DYRK2 (dual specificity tyrosine phosphorylation regulated kinase 2)
- ATP5MJ (ATP synthase membrane subunit j)
- DUSP3 (dual specificity phosphatase 3)
- SGF29 (SAGA complex associated factor 29)
- TXNL4B (thioredoxin like 4B)
- DAXX (death domain associated protein)
- GRK3 (G protein-coupled receptor kinase 3)
- ZC2HC1C (zinc finger C2HC-type containing 1C)
- STXBP2 (syntaxin binding protein 2)
- TFDP1 (transcription factor Dp-1)
- HGFAC (HGF activator)
- ASMT (acetylserotonin O-methyltransferase)
- COASY (Coenzyme A synthase)
- ANKRD2 (ankyrin repeat domain 2)
- CAPN2 (calpain 2)
- FLNB (filamin B)
- ANKRD36BP2 (ankyrin repeat domain 36B pseudogene 2)
- FRAT2 (FRAT regulator of Wnt signaling pathway 2)
- RPS6 (ribosomal protein S6)
- ADCY1 (adenylate cyclase 1)
- CD47 (CD47 molecule)
- ASS1 (argininosuccinate synthase 1)
- NOP14-AS1 (NOP14 antisense RNA 1)
- STAT5B (signal transducer and activator of transcription 5B)
- ZDHHC6 (zDHHC palmitoyltransferase 6)
- CRK (CRK proto-oncogene, adaptor protein)
- GABRQ (gamma-aminobutyric acid type A receptor subunit theta)
- ABHD2 (abhydrolase domain containing 2, acylglycerol lipase)
- RAB27A (RAB27A, member RAS oncogene family)
- GUCY1A2 (guanylate cyclase 1 soluble subunit alpha 2)
- YJU2 (YJU2 splicing factor homolog)
- ARMC8 (armadillo repeat containing 8)
- MYL9 (myosin light chain 9)
- ASAP3 (ArfGAP with SH3 domain, ankyrin repeat and PH domain 3)
- ARID5A (AT-rich interaction domain 5A)
- FN1 (fibronectin 1)
- CASP2 (caspase 2)
- CIAO3 (cytosolic iron-sulfur assembly component 3)
- KIFBP (kinesin family binding protein)
- EEF1D (eukaryotic translation elongation factor 1 delta)
- DEGS1 (delta 4-desaturase, sphingolipid 1)
- SNCA (synuclein alpha)
- ELAVL1 (ELAV like RNA binding protein 1)
- CDH18 (cadherin 18)
- COA1 (cytochrome c oxidase assembly factor 1)
- RRN3 (RNA polymerase I transcription factor RRN3)
- ACOT13 (acyl-CoA thioesterase 13)
- HROB (homologous recombination factor with OB-fold)
- PIP4K2B (phosphatidylinositol-5-phosphate 4-kinase type 2 beta)
- DHX9 (DExH-box helicase 9)
- CALR (calreticulin)
- CPA2 (carboxypeptidase A2)
- ARRB2 (arrestin beta 2)
- ALAD (aminolevulinate dehydratase)
- CNGB3 (cyclic nucleotide gated channel subunit beta 3)
- RTL10 (retrotransposon Gag like 10)
- GPAA1 (glycosylphosphatidylinositol anchor attachment 1)
- GRID2 (glutamate ionotropic receptor delta type subunit 2)
- CEP135 (centrosomal protein 135)
- ATG2B (autophagy related 2B)
- ATP6V1D (ATPase H+ transporting V1 subunit D)
- CD86 (CD86 molecule)
- CD7 (CD7 molecule)
- LSR (lipolysis stimulated lipoprotein receptor)
- H2BC5 (H2B clustered histone 5)
- TSPAN4 (tetraspanin 4)
- CDK2 (cyclin dependent kinase 2)

Set: CPC014 MCF7 24H-e3380-10.0
